# systemic lupus erythematosus DOID-9074 human GSE13887 sample 450

Organism: Homo sapiens
Source: Enrichr library Disease Perturbations from GEO
Set type: genes differentially expressed in disease samples or models against controls
Resource: http://www.ncbi.nlm.nih.gov/geo/

Up-regulated or higher (357):
ACSL1, ACTR3, ADD3, ADM, ANP32B, ANXA2, ANXA2P2, ANXA5, AP3M2, AP3S1, AREG, ARF4, ARID4B, ARID5A, ARL5B, ARL6IP5, ARPC2, ARRDC3, ATP13A3, ATP1B3, BASP1, BEX3, BIRC2, BTG1, CALM1,
CALM2, CAMLG, CAP1, CAPZA1, CAVIN2, CCL2, CCL20, CCL3, CCL4, CCNG1, CD14, CD2, CD52, CD63, CD69, CD83, CD99, CEACAM8, CEBPB, CHD1, CLIC1, CLK1, CMPK2, COX7A2, COX7C,
COXFA4L3, CREG1, CREM, CRTC3, CRYBG1, CSDE1, CSRNP1, CSTA, CSTB, CTSB, CTSL, CTSS, CUTA, CX3CR1, CXCL1, CXCL3, CXCL5, CYAT1, CYCS, CYP1B1, CYTIP, DDIT4, DDX21, DDX3X, DEFA3,
DEFA4, DENND6A, DNTTIP2, DUSP1, DUSP2, DYNLL1, EGR1, EIF1, EIF3E, EIF4A2, EIF4A3, EIF4G2, EMB, EOLA1, EOLA2, EPB41L4A-AS1, F13A1, FAM107B, FAM177A1, FAM8A1, FAU, FGFBP2, FNIP1, FTH1, FTH1P5,
FTL, GABARAPL3, GADD45A, GADD45B, GAPDH, GCH1, GLA, GNA13, GNG11, GNG2, GNLY, GPR183, GPX1, GTF2B, GZMA, GZMH, H2AC6, H2AZ1, H2BC12, H3-3B, H3C10, H4C3, HAUS3, HBA1, HBB,
HBD, HBG2, HCK, HIF1A, HLA-A, HLA-DRB1, HLA-DRB5, HLA-E, HMGB1, HMGB2, HMGN2, HNRNPA1P10, HSD17B11, HSP90AA1, HSP90B1, HSPA5, ICOS, IDI1, IER3, IER5, IFI16, IFI30, IFI44, IFNGR1, IGHG2,
IGK, IL1B, IRF2BP2, IRF2BPL, IRF8, ITM2A, JCHAIN, JMY, KBTBD2, KLF6, KLHL15, KMT2E, KYNU, LAMP1, LAPTM4A, LAPTM5, LBR, LDHA, LGALS3, LHFPL2, LOC728825, LTF, LYN, LYZ, MAFF,
MAL, MB21D2, MBNL1, MFSD1, MMD, MMP9, MORC3, MORF4L1, MORF4L2, MRFAP1, MT-CO1, MT-ND2, MT-ND6, MTPN, MX1, MX2, MYL6, MYLIP, MYOM2, NAMPT, NAP1L1, NARF, NBPF10, NBPF11, NBPF15,
NBPF9, NCF2, NCK2, NCOA4, NCOA7, NDRG1, NDUFA12, NFKBIA, NFKBIZ, NINJ1, NKG7, NOP58, NORAD, NPC2, NPM1, NPTN, NR1D2, NR4A2, OAZ1, ODC1, OST4, PABPC3, PAN3, PARK7, PDCD4,
PDE4B, PF4, PFDN5, PFKFB3, PIK3R1, PIM3, PLA2G7, PLEK, PNPLA8, PNRC2, POLB, PPBP, PPIB, PPP1CB, PPP1CC, PPP1R15B, PPTC7, PRDX1, PRF1, PRKAR2B, PRKCH, PRRC2C, PSAP, PTGER2, PTGER4,
PTGS2, PTP4A2, RAB31, RAB5A, RABGGTB, RAP1B, RAP2C, RASGRP1, RGPD8, RGS1, RGS18, RNASE2, RNF125, RNF139, RPL12, RPL17, RPL21, RPL23, RPL30, RPL34, RPL36AL, RPL37, RPL5, RPL9, RPS11,
RPS16P5, RPS25, RPS26, RPS27A, RPS3, RPS6, RPSA, RRM2, RSAD2, RSRP1, RTN4, RYBP, S100A12, S100A4, S100A8, S100A9, SARAF, SAT1, SCP2, SDCBP, SELENOK, SERPINB2, SGK1, SH3BGRL, SH3BP5,
SLC2A14, SLC2A3, SLC71A1, SLC7A11, SLC7A7, SLTM, SMAP2, SMDT1, SMIM26, SNHG1, SNHG32, SNRPA1, SNX3, SOCS3, SOD2, SPPL2A, SRGN, SRSF11, SRSF5, SRSF7, SRXN1, STAT4, STOM, SUMO2, SUSD6,
TAF1D, TALDO1, TENT5C, TFRC, TLR2, TMBIM4, TMEM123, TNFAIP3, TNFAIP8, TNFRSF1B, TOB1, TRBV27, TREM1, TRIM25, TUBB1, TXNIP, TYROBP, UGCG, UHRF2, USP16, USP3, VCL, VDAC3, WTAP, XIST,
YPEL5, YWHAZ, ZC3H12D, ZC3HAV1, ZFAS1, ZNF331, ZNF410

Down-regulated or lower (243):
UQCRFS1, FCER1A, PTMAP5, MT-ND4, CLC, PSMB9, ABLIM1, RPS18, ATP10D, MRPS6, RPL6, EEF2, TRBC1, EIF3D, ISG20, SLC25A5, C1QBP, APEX1, AARS1, BRD2, KLF13, ITK, RPL28, SELL, CCR7,
CHKB, EIF3G, NSUN5, LDLRAP1, EEF1B2, TUBB4B, GPR171, GBP2, ATIC, TUBA1C, BTN3A2, GARS1, STAT1, IFI35, RPL36, PSME1, CFL1, KARS1, NDUFV2, IER2, RPL3, PSMB10, CSF2RB, HNRNPK, NDUFA13,
TMA7, MAT2B, RPS14P3, EVI2A, DTX3L, HLA-B, TGFBR2, RPLP0P6, RPS15, RPL23A, TUBB, RETREG3, TPT1, NACA4P, TUBA1A, RPS20, MYC, RPS9, RPL37A, CHMP7, GBP5, RPL18AP3, COX6C, RGCC, RPL36A,
RPL11, CCT7, RPS28, CPSF7, PGGHG, RPS19, RPL10A, PTMA, TRMT112, ATF4, PPIA, IFITM3, COLCA1, RPL41, TUBA1B, LBH, HLA-C, UBE2L6, PLAAT4, TBCA, TRIM28, GIMAP7, CD27, P2RY8, CORO1A,
LAMP3, HNRNPA2B1, CDC25B, PSME2, YBX1, RBX1, MT-ND3, EEF1A1, BTF3, RPS29, DDX60, TRIM22, NELL2, HLA-F, RPL4, RPS3A, RAN, RPL19, MCUB, YWHAB, FAM117A, CDIPT, LCK, GIMAP6, NDUFA1,
PARP12, NLRC5, OPHN1, RRS1, ISG15, EIF3L, SRP14, EIF3CL, RPS5, UFC1, SLC25A6, RGS2, RPS16, GIMAP2, PKD1P1, RPL13, PARP9, TMSB10, RPL39, NDUFS5, RPL13A, RPL27, HK1, TBC1D10C, PIM1,
CTR9, NDUFS6, VPS51, RPLP1, CLSTN1, SEC31B, RPL13AP6, HSPA8, ITM2B, ARHGAP45, IARS1, EIF3F, FBL, NACA, RPL35, HLA-J, HUWE1, LDHB, PRR11, CXCR4, RPLP2, GIMAP1, EEF1D, IFITM1, CD8A,
CD3D, RPS2, QARS, MT2A, LRRC8D, AHSA1, JTB, PPA1, PCBP1, CCT3, LRRC47, FCMR, RPS8, IMPDH2, PSMG2, CCT2, ARHGEF3, TAP1, NME1-NME2, LYSMD2, RACK1, SPNS1, PRR13, DNMT1, GTF2IP1,
CCL5, GBP1, PSMC5, PIK3CD, TUBA4A, MRPL53, EVL, NSUN5P2, NOP53, PHB2, NMI, GIMAP5, KLRK1, LRRN3, EEF1G, PSMB4, RCC2, LTB, NHP2, SLC12A7, EEIG1, JUND, GTF3A, EDF1, TMSB4X,
TNFSF13B, UCP2, CCT6A, STX17-AS1, RNF220, GIMAP4, HLA-G, NUCLEOLIN, NPIPB5, TNFSF10, HMGN3, RPLP0, EEF1A1P9, HSP90AB1, NDUFAB1, S1PR1, DDX17, HINT1

Study: GSE13887
